# TAF9

Organism: Homo sapiens
Source: Harmonizome dataset LINCS L1000 CMAP CRISPR Knockout Consensus Signatures
Set type: gene perturbation
Association: gene-gene associations by differential expression of gene A following perturbation of gene B
Measurement: gene expression by L1000 assay

TAF9 RNA polymerase II, TATA box binding protein (TBP)-associated factor, 32kDa. Initiation of transcription by RNA polymerase II requires the activities of more than 70 polypeptides. The protein that coordinates these activities is transcription factor IID (TFIID), which binds to the core promoter to position the polymerase properly, serves as the scaffold for assembly of the remainder of the transcription complex, and acts as a channel for regulatory signals. TFIID is composed of the TATA-binding protein (TBP) and a group of evolutionarily conserved proteins known as TBP-associated factors or TAFs. TAFs may participate in basal transcription, serve as coactivators, function in promoter recognition or modify general transcription factors (GTFs) to facilitate complex assembly and transcription initiation. This gene encodes one of the smaller subunits of TFIID that binds to the basal transcription factor GTF2B as well as to several transcriptional activators such as p53 and VP16. In human, TAF9 and AK6 (GeneID: 102157402) are two distinct genes that share 5' exons. A similar but distinct gene (TAF9L) has been found on the X chromosome and a pseudogene has been identified on chromosome 19. Alternative splicing results in multiple transcript variants. [provided by RefSeq, Sep 2013] (NCBI Entrez Gene Database, 6880)

Increased expression (250):
CPE, CCNF, NPTX2, HOPX, GNAS, CCND2, FGFR1, FGFR3, PLBD1, CADM1, TFPI2, GATM, FCGBP, TMT1A, MGP, SLC37A4, ADIRF, FST, IGFBP5, CLU, OLFM4, PDLIM3, PLN, DCXR, MT1E,
RARRES1, ALDH1A1, LYZ, TSPAN12, CD320, P3H2, FBXO21, ITM2A, DMBT1, MPZL2, EMP2, PLPBP, SERPINE2, FLRT3, TNC, DDX10, LTA4H, COL6A3, FAR2, HMGB1, PCNA, ANOS1, COPS7A, PLK1, SERPINA1,
FOXF1, CREG1, ARID4A, MT1H, RAD23B, HSPB8, FKBP14, TFPI, DHDDS, CDS1, CAPG, ADGRL2, DPYSL3, LSM5, KRT19, CLCA1, FKBP10, QPCT, GTPBP8, COBLL1, MYH11, SCNN1A, AXL, CDH2, TSPAN5,
PPP1R3C, WWTR1, BIRC5, JAM3, CTSH, ICMT, WFDC1, LRRC17, CACNA2D2, TSPAN13, CCND1, RAB20, ALDH3A2, KLHDC8A, FBP1, TUBB2A, NME4, NFIB, UGCG, RPS4Y1, ACD, SELENOT, LGR4, CAMP, VOPP1,
PRSS3, RAB11FIP1, NEBL, VDAC1, CDKN2C, LAMA4, CBX5, NETO2, CYTL1, RANBP1, ADAM19, ASH2L, ANPEP, EDN3, CDCA4, ITM2C, ACTG2, SLC24A3, SYBU, DDAH1, GALNT3, ARHGAP44, SPINK4, ALOX5, RXYLT1,
FBN2, POLE2, CCNA2, FXYD6, EDNRA, KCTD12, RAB31, TIMP1, PRC1, LASP1, MT2A, AKAP12, LGALS13, GALNT12, PTPRD, PLAT, MT1HL1, GPX3, DIRAS3, FABP7, EMX2, AQP3, RGS5, PPT1, ITGAE,
LGALS1, CYP4B1, TAGLN, NF2, ADISSP, TRAM1, NBL1, SEC23A, PRKAG2, DENND2D, SLC27A2, GLTP, NMU, CALD1, CRIP2, TRMT5, HS3ST1, CHIT1, UBL4A, GM2A, SOSTDC1, CFI, P4HB, SPARCL1, DHRS2,
FABP5, CPA3, SLC25A15, SPARC, PGD, QKI, PMM2, JPT1, ALDH1A2, RER1, NDNF, KCND3, FOXM1, ADGRG6, LMNB1, ID1, BUD23, TDP1, ZNF185, FHL1, FKBP5, COXFA4L2, SIVA1, TCIM, NNMT,
TMEM109, ELOVL2, BACE2, AKR7A2, MMP12, PSMD2, NPM3, TM4SF1, RBPMS, PRKD3, C7, DIO2, CD44, LGALS3, SMARCA1, CPVL, DPY19L1, PDIA3, MAOB, CXCL14, CTSC, NUAK1, PDAP1, DES, EPAS1,
SPTSSA, P2RX5, KCNJ16, PHB2, TSPAN1, AGR2, ZNF106, FBL, BCAP31, CORO1C, IL1RN, TUBB6, SNX10, LOXL2, NR3C2, FAIM, MREG, TFDP1, DDHD2, STAT5B, IMPA2, MMP1, DACH1, TGFB2, LAMP5

Decreased expression (248):
HSPA1A, BAMBI, KRT14, IFI27, FABP4, CHAC1, APOD, NVL, PTPRK, XIC, DSP, CASP2, GABRP, ITGB4, ALCAM, CDKN1A, EGR1, BIK, IRS2, ZFP36, JMJD6, MYB, FTH1, DDIT3, CYP1B1,
MME, GRB7, ARID4B, GADD45A, ITGAM, HMG20B, HSPB1, HOMER3, GEM, PPP1R15A, IER5, DNAJB1, KDM3A, HDAC9, TJP2, JUNB, IFIH1, STC2, FADS3, ATF3, KLF2, BBX, TOX3, TCTA, OFD1,
DUSP10, PYCARD, JMJD1C, GSTP1, LGALS3BP, LAMC2, IFI6, VGLL4, CEBPB, SYT1, AREG, G0S2, AIM2, LPIN1, H2AC6, TIPARP, TUT7, EFNA1, PLIN1, CALML5, KLHL24, KRT17, WDR45, ZFP36L2, IFIT3,
BAZ2B, CXCR4, EFHD1, HSPH1, KLK6, DNAJC6, KLF6, SELENOP, LY96, FOSL2, RUNX1, HMOX1, SERPINB2, PLPP2, ARHGEF2, SPON2, LRIG1, ITSN2, TPP1, SLAMF1, FGB, ISG20, SLC5A6, RAPGEF2, HSPA6,
ISG15, DNAJA1, NEU1, ACADVL, ADM, SIK1, TAC1, EGR2, PHLDA3, CALB1, USP18, NFIL3, CNIH4, HTR2B, GPX4, KLK11, CLK4, YPEL5, MMP19, RGCC, USP25, CHIC2, P4HA2, TNFRSF10B, NCOA3,
RNF44, LMNA, UPF2, MMP11, CXCL8, KANK1, DDX42, DKK1, ARAP2, MVP, HNMT, SLC2A1, MFAP3L, INAVA, AMACR, TRIM2, USP32P2, RABGAP1, HBP1, HECA, BTG1, SLC30A1, RRAGC, HTRA2, SSX1,
ARID5B, MUC16, IPO13, RASGRP3, KRT16, MED13, ADIPOQ, OPHN1, KLF11, PIEZO1, KLK10, IRF1, FBXO28, PIK3R1, SQSTM1, GPR137B, IFRD1, ZNF512B, KRT23, DYRK1A, RHOB, KDM6A, CNOT4, DNAJB2, ERBIN,
MX1, RNF111, CLCA2, SPOCK1, MNT, FGF9, SOX9, NT5E, MYRF, GSDME, PBX3, STEAP1, GPR88, MCTP1, RAB13, WBP2, IRF9, ZFAND5, CALCOCO1, TXNIP, CRYAB, ARL4A, RGS16, PCF11, KMT5B,
SCAND1, PDE4DIP, PLA2G4C, LAMB3, EIF1B, CD1A, CD69, KRT6A, H2BC21, RELB, STX4, NOTCH1, IKZF1, MAP1LC3B, GSTK1, TFAP2C, USP9X, CLEC2B, CXCL10, APBB1IP, APOBEC3A, STAU1, ZNF281, HACD2, GLRX,
GPATCH2, RAB9A, SLC3A2, SCGB2A1, HOXD1, EAF2, PIEZO2, RNF103, TPBG, ZRSR2, IL15, CD74, DEFB1, PIP, FGA, AKAP8L, HLA-DRB1, RBBP6, TARBP1, MFSD12, MRPL33, OAT, SCUBE2

Link: https://ncbi.nlm.nih.gov/gene/6880
